CNFN
Homo sapiens, CM4AI KOLF21J CRISPRi Gene Perturbation Atlas, Harmonizome

Up-regulated genes (211):
A1CF, ABCA13, ABCA9, ACER1, ACTR3C, ADGRE5, AIFM3, ALOX15, AMER2, ANAPC2, ANKRD34A, ANXA8, AOC3, APOD, ASIC4, ASPA, ATOH7, BHLHA15, BLNK, C11orf65, C16orf78, C2CD4A, C2CD4D, C5orf58, C6orf58,
C9orf50, CATSPERH, CATSPERZ, CBLIF, CCL24, CCL25, CCNO, CCNQ, CD22, CDC42EP5, CDHR4, CDK15, CDRT15L2, CER1, CFAP184, CHI3L1, CIMIP7, CLDN16, CLDN22, CLEC4C, CNTNAP4, COX6A2, CPLX1, CSRP3, CTSE,
CTXN2, CTXND1, DDC, DHX33, DPPA2, DUOXA1, DUSP10, EDAR, EDDM3A, EDN1, ELOA2, F2RL2, FAM216B, FGF9, FGL2, GARIN1A, GDF6, GHRH, GJA5, GNAT1, GPR180, GPR37L1, GPRC5A, GPX4, GSTT2B,
GSTT4, GTSF1, H4C6, HAMP, HCRT, HKDC1, HTR4, IL5RA, INHBC, IRX4, ITFG1, ITGBL1, ITK, IZUMO3, JUND, KCNH6, KLHL1, KRTAP13-4, LAPTM5, LCT, LDHC, LMX1A, LOC114841035, LRP12, LRRC31,
LRRC70, MAGEA2B, MAGIX, MAML1, MAMLD1, MAP1LC3C, MAP3K21, MCCD1, MDFIC2, MEP1A, MLN, MMP10, MOS, MOV10L1, MRPS30, MS4A3, MTCH1, MUC6, MYCT1, MYH3, MYOC, MYRF, NAPSA, NCBP2, NFIX,
NKX2-6, NLRP3, NPAP1, NPIPB9, NPR3, NR4A3, OLAH, OR10A2, OR10A6, OR14A16, OR2A25, OR2AT4, OR2B6, OR51L1, OR51M1, OVOL1, PCDHB13, PCYT2, PGR, PIAS3, PLA2G10, PLXNA3, PPP1R36, PPP1R3A, PRAM1,
PRF1, PRICKLE4, PRKRIP1, PRPSAP2, PRRT4, PRSS21, PRSS57, PTF1A, PTGER2, PYHIN1, R3HDML, RAB40AL, RANBP3L, RERGL, RNF39, RPA4, RPRM, RSPH4A, SACK1E, SBSN, SEPTIN12, SERPINC1, SIGLEC11, SLC12A1, SLC26A9,
SLC5A7, SLC9A3, SLCO1C1, SMPX, SOX30, SP6, SPATA22, SPINK2, SRRM5, STMND1, TAMALIN, TBX20, TBX4, TDRD12, TEX53, THRSP, TMEM100, TMEM61, TMEM86B, TNFSF15, TRAF3IP3, TRPM1, TSPAN1, TSPO2, TTLL8,
TWIST1, USP26, VAV3, VAX2, WNT7B, ZBED6, ZNF16, ZNF366, ZNF492, ZNF700, ZNF773
